BD-65-VV48_1uM
Homo sapiens, Harmonizome dataset NIBR DRUG-seq U2OS MoA Box Gene Expression Profiles

Dose=1uM, Mesalamine, PPAR Gamma Inhibitor;Non-Steroidal Antiinflammatory Drugs targeting PPARG (Novartis, 4075)

Link: https://pubchem.ncbi.nlm.nih.gov/compound/4075
Set type: drug perturbation
Association: gene-drug perturbation associations by differential expression of gene following drug perturbation
Measurement: gene expression by RNA-seq

Increased expression (15):
C19orf33 FAU RPLP2 RPL13A RPL35 ELOB RPS18 RPS10 RPL28 RPL41 RPS15 RPS16 NDUFB7 SSR4 RPL36
